# Bisoprolol (hemifumarate)_NCI-H2030

Organism: Homo sapiens
Source: Harmonizome dataset Tahoe Therapeutics Tahoe 100M Perturbation Atlas
Set type: drug perturbation
Association: gene-drug perturbation associations by differential expression of gene following drug perturbation
Measurement: gene expression by RNA-seq

Bisoprolol (hemifumarate) perturbation in NCI-H2030 cell line (Tahoe Therapeutics)

Increased expression (100):
FTH1, HSP90AA1, HSPA8, EEF2, PABPC1, DYNC1H1, EEF1G, LOC112694756, PTP4A1, RPL4, TUBB, PPP3CA, MKI67, CAVIN1, PRRC2A, TXNRD1, PGAM4, CYP24A1, PKM, PHLDA1, YBX3, RRM2, UBE2S, BUB1, HMGA1,
YBX1, HSPD1, EEF1A1, FLNA, SPTBN1, SNRNP200, MYC, UCK2, PRKDC, PTBP1, NOLC1, PER1, RPS2, SYNCRIP, DNMT1, TOP2A, SDC4, PFKP, TAF1D, RAD21, CCT3, CITED2, EIF4A1, BHLHE40, ELL,
TMEM123, CAPNS1, TACC3, NCAPD2, BAG6, NFKBIA, HNRNPAB, ARFGAP1, EEF1A2, IQGAP3, AZIN1, HNRNPUL2, GPAT3, KLF6, DOT1L, RAI1, NAMPT, HNRNPL, SF1, KPNA2, RPN2, TGFBR2, KIF18B, PTMS, RPSA,
WBP11, ILF2, PCGF2, AREG, CDC20, ATXN2L, VARS1, UBE2C, BIRC3, NEK2, NR4A2, CEP170B, RPL18, H1-0, CMC2, TUBG1, SNAPC1, CDCA2, XRCC6, ATP1A4, ADGRG6, NUP93, FAM168A, CALM3, TCOF1

Decreased expression (100):
ROBO2 PDE4D ERO1A THSD4 PITPNC1 MT2A GAPDH DOCK4 IGFBP3 SAMD4A FNDC3B PARD3 VIM DOCK5 SVIL SMOC1 ARIH1 GBE1 PM20D1 NFAT5 SIPA1L1 VPS13B ARHGAP26 USP34 EIF1
KYNU EGFR ACTG1 HIVEP2 LPP MKLN1 ASH1L PYGL MAML3 TBC1D8 TMSB10 BIRC6 COPA ASPH PLOD2 IGF2 DST ZFAND3 DSCAM CMIP POTEF SHANK2 GLIS3 S100A6 FMNL2
KTN1 OSMR UTRN ZBTB20 HLA-B NEGR1 ANKRD11 PTK2 MTHFD1L PDLIM5 ERBIN RICTOR FAM107B BASP1 EHBP1 ZSWIM6 ATXN1 UBASH3B HERC4 CSGALNACT1 TFPI IMMP2L RERE P4HB GLG1
GOLGA4 RPS4Y1 MACF1 WAC EDIL3 AGAP1 MAP3K20 NUMB PTPRM MCL1 SBF2 EXOC6B CDKAL1 DENND4A PDIA3 MYOF HNRNPC AKAP13 BICC1 CUX1 PATJ NF1 ELL2 CXCL8 ASAP1
